venetoclax_HS-578T
Homo sapiens, Harmonizome dataset Tahoe Therapeutics Tahoe 100M Perturbation Atlas

venetoclax perturbation in HS-578T cell line (Tahoe Therapeutics)

Set type: drug perturbation
Association: gene-drug perturbation associations by differential expression of gene following drug perturbation
Measurement: gene expression by RNA-seq

Increased expression (100):
- CXCL8 (C-X-C motif chemokine ligand 8)
- MT2A (metallothionein 2A)
- SERPINE1 (serpin family E member 1)
- LDHA (lactate dehydrogenase A)
- CD44 (CD44 molecule (IN blood group))
- HSP90B1 (heat shock protein 90 beta family member 1)
- ENO1 (enolase 1)
- HSP90AB1 (heat shock protein 90 alpha family class B member 1)
- ASPH (aspartate beta-hydroxylase)
- ALCAM (activated leukocyte cell adhesion molecule)
- EXT1 (exostosin glycosyltransferase 1)
- STAT1 (signal transducer and activator of transcription 1)
- INHBA (inhibin subunit beta A)
- SOD2 (superoxide dismutase 2)
- YWHAZ (tyrosine 3-monooxygenase/tryptophan 5-monooxygenase activation protein zeta)
- ITGA2 (integrin subunit alpha 2)
- PARP14 (poly(ADP-ribose) polymerase family member 14)
- PLOD2 (procollagen-lysine,2-oxoglutarate 5-dioxygenase 2)
- ARRDC3 (arrestin domain containing 3)
- VIM (vimentin)
- CANX (calnexin)
- HIVEP2 (HIVEP zinc finger 2)
- HSP90AA1 (heat shock protein 90 alpha family class A member 1)
- FNDC3B (fibronectin type III domain containing 3B)
- VCAN (versican)
- SAMD9 (sterile alpha motif domain containing 9)
- IGFBP7 (insulin like growth factor binding protein 7)
- BNIP3L (BCL2 interacting protein 3 like)
- ITGB1 (integrin subunit beta 1)
- EDIL3 (EGF like and discoidin domains 3)
- ZC3HAV1 (zinc finger CCCH-type containing, antiviral 1)
- IFIT3 (interferon induced protein with tetratricopeptide repeats 3)
- LAMC1 (laminin subunit gamma 1)
- RIGI (RNA sensor RIG-I)
- GOLGB1 (golgin B1)
- MAP4K4 (mitogen-activated protein kinase kinase kinase kinase 4)
- NPM1 (nucleophosmin 1)
- WWTR1 (WW domain containing transcription regulator 1)
- FTH1 (ferritin heavy chain 1)
- TNFAIP3 (TNF alpha induced protein 3)
- SP100 (SP100 nuclear body protein)
- RB1CC1 (RB1 inducible coiled-coil 1)
- STC1 (stanniocalcin 1)
- ERRFI1 (ERBB receptor feedback inhibitor 1)
- SLC39A14 (solute carrier family 39 member 14)
- MBNL1 (muscleblind like splicing regulator 1)
- FAM107B (family with sequence similarity 107 member B)
- RAD21 (RAD21 cohesin complex component)
- IL6ST (interleukin 6 cytokine family signal transducer)
- MLF1 (myeloid leukemia factor 1)
- GAPDH (glyceraldehyde-3-phosphate dehydrogenase)
- LTBP1 (latent transforming growth factor beta binding protein 1)
- NAV2 (neuron navigator 2)
- PPP1R15A (protein phosphatase 1 regulatory subunit 15A)
- CALU (calumenin)
- SPAG9 (sperm associated antigen 9)
- ZBTB20 (zinc finger and BTB domain containing 20)
- PRKDC (protein kinase, DNA-activated, catalytic subunit)
- MYH9 (myosin heavy chain 9)
- TFPI (tissue factor pathway inhibitor)
- POSTN (periostin)
- ZBTB38 (zinc finger and BTB domain containing 38)
- TNIP1 (TNFAIP3 interacting protein 1)
- COL3A1 (collagen type III alpha 1 chain)
- HSPA8 (heat shock protein family A (Hsp70) member 8)
- PJA2 (praja ring finger ubiquitin ligase 2)
- SERINC1 (serine incorporator 1)
- CALM2 (calmodulin 2)
- ATP13A3 (ATPase 13A3)
- CALM1 (calmodulin 1)
- BZW1 (basic leucine zipper and W2 domains 1)
- TMSB4X (thymosin beta 4 X-linked)
- ECE1 (endothelin converting enzyme 1)
- SMAD3 (SMAD family member 3)
- CENPF (centromere protein F)
- SQSTM1 (sequestosome 1)
- IRAK2 (interleukin 1 receptor associated kinase 2)
- IFIT2 (interferon induced protein with tetratricopeptide repeats 2)
- COL1A2 (collagen type I alpha 2 chain)
- MTSS1 (MTSS I-BAR domain containing 1)
- TOP2A (DNA topoisomerase II alpha)
- SPOCK1 (SPARC (osteonectin), cwcv and kazal like domains proteoglycan 1)
- PPFIBP1 (PPFIB scaffold protein 1)
- ELL2 (elongation factor for RNA polymerase II 2)
- MYO10 (myosin X)
- COL4A1 (collagen type IV alpha 1 chain)
- NFKBIZ (NFKB inhibitor zeta)
- IQGAP1 (IQ motif containing GTPase activating protein 1)
- SPTBN1 (spectrin beta, non-erythrocytic 1)
- RBMS3 (RNA binding motif single stranded interacting protein 3)
- KDM7A (lysine demethylase 7A)
- AKAP9 (A-kinase anchoring protein 9)
- RASA2 (RAS p21 protein activator 2)
- ANKRD28 (ankyrin repeat domain 28)
- BIRC3 (baculoviral IAP repeat containing 3)
- SERINC3 (serine incorporator 3)
- TAX1BP1 (Tax1 binding protein 1)
- CAV1 (caveolin 1)
- GNAI3 (G protein subunit alpha i3)
- ATL1 (atlastin GTPase 1)

Decreased expression (100):
IGFBP3, NDRG1, SPARC, COL1A1, TGFBI, COL5A1, COL6A3, GBE1, TIMP3, KCNMA1, RPL35A, P4HB, VEGFA, CCDC80, COL7A1, TMSB10, PSD3, RPS8, ADAMTS6, FTL, ENO2, SMYD3, GARS1, PTMA, MTDH,
RPL36, ANKRD11, RPLP2, RPS19, COL6A1, GOLGA4, SCD, ACTG1, RPL37A, COL6A2, MAP4, FRMD5, SEC61A1, RPL28, PFKFB4, RPS6, HLA-B, GLIS3, RPS3, RRBP1, RTN4, RPL5, RAB6A, RPS13, HSPA9,
DPYD, EGR1, TPT1, AAK1, CADM1, F3, JARID2, S100A9, EEF1D, DLG1, TRPS1, TSC22D2, LOXL2, UBE2E2, ITPR1, FGFR1, WSB1, RPL31, RPS27A, RPL23, ZFAND3, FOXP1, HSPG2, EIF5B, KDM4B,
ANO10, UQCRB, EIF2S2, FKBP10, ACTN4, RABGEF1, DOCK5, RPL9, SESN2, PRKCA, RPS12, FLNA, PLEC, RPL26, TENM3, HM13, RPS21, RAB7A, AGAP1, RPL11, NUCB2, TMEM165, ANKHD1, LAMA5, HLA-A
